Gene set: ASCL1
Species: Homo sapiens
Database: Harmonizome dataset CM4AI KOLF21J CRISPRi Gene Perturbation Atlas
Description: achaete-scute family bHLH transcription factor 1. This gene encodes a member of the basic helix-loop-helix (BHLH) family of transcription factors. The protein activates transcription by binding to the E box (5'-CANNTG-3'). Dimerization with other BHLH proteins is required for efficient DNA binding. This protein plays a role in the neuronal commitment and differentiation and in the generation of olfactory and autonomic neurons. Mutations in this gene may contribute to the congenital central hypoventilation syndrome (CCHS) phenotype in rare cases. [provided by RefSeq, Jul 2008] (NCBI Entrez Gene Database, 429)
Set type: gene perturbation
Association: gene-gene perturbation associations by differential expression of gene A following perturbation of gene B
Measurement: gene expression by RNA-seq

Increased expression (238):
MAEL, CRYBB2, MSX2, DAW1, RGPD1, LIX1, ACP3, IZUMO3, DLX5, DLX4, LOC105378220, PRR35, EPO, FER1L6, DKK1, GPR22, NUGGC, CREG2, ASCL3, NIPAL4, TM4SF20, IQCJ, CCNB3, OR1A1, CEMP1,
FGF21, SLC5A7, IYD, NIPSNAP3B, SSTR1, BSND, CD14, SPATA31A6, PGAM4, LRRD1, CXorf65, OLFM4, HORMAD1, LVRN, FAM9C, CLCF1, SGCA, FGF3, PCDHGA11, SMCO1, NR2F2, SPHK1, CPLX3, SLC30A2, TTLL2,
TNFAIP3, PCDH8, C1orf146, CELA1, TCP11, ATOH8, VCX, DSPP, LY86, SPMIP9, CCN3, ALPG, ANGPTL8, GBP6, CD300LF, SPRR2B, PKD2L1, GC, CMKLR1, FAM237B, CCDC187, CIROP, LINC02268, CIMAP1D, CD8B2,
SPAAR, SMIM43, PEAK3, GLYATL1B, GARIN1A, SPDYE9, IMPG1, LRRN4CL, PLB1, LOC124905976, CAPN14, ATP13A5, SLC22A10, SLC22A16, AKAP3, SRPX2, PLEKHG7, ELF5, GGT6, EDAR, VSX2, RGS21, CNTFR, EXOC3L1, EXOC3L4,
FAM186A, C1QL2, COG2, MYH15, TMEM236, CD6, ZGLP1, TMEM31, INSM1, LRRC46, CTSW, NPPA, PCDHGB4, NGB, SMIM22, ERMN, OR3A1, FCN1, MR1, FIGLA, NCR3, CYP2D6, EFCC1, ERVV-2, UBQLNL,
BTNL3, ARR3, CTXN2, UTS2R, ITGBL1, LRRK2, PDZRN4, SLC22A24, ODF1, IL36R, CALHM1, DMRT2, MKRN3, KLHL41, KLF1, TIGD3, CYP1A1, CXCR2, RETN, ALOX5AP, ACKR2, RHAG, CHAD, LOXL4, OR4M2,
OR14A2, GPRC5A, RTN4RL1, TSKS, GRAPL, NDFIP1, LRRC31, PSMA8, EDN2, TGM1, R3HDML, CLCA2, GBX1, ITGAM, CD22, DDI1, ZC2HC1B, GJC2, ADGRF1, PPP1R27, DEFB134, KCNA2, KCNJ15, TEX38, FZD8,
CBR3, CORIN, KCNAB1, GLB1L, NDNF, AHNAK2, PTX3, RGS8, MTX2, PNPLA1, SACK1G, ATF4, RGS11, LAMA3, VPS72, THOC2, IFIH1, PRODH, RAB3B, EEIG1, ADAMTS10, RPS19BP1, LIMCH1, ZC3H6, STX12,
MSH3, TRMT10B, GDPD2, CLEC16A, VPS13B, ZNF22, CUX2, EEF1AKMT3, GNAO1, PROB1, ABHD6, CHTF8, ARPC4, PTGER4, NRAS, C1orf202, TEX11, ACP7, NAXD, RHOH, TAGLN3, PICK1, COBL, PSMA6, ASPM,
DDX41, CARD8, TMEM230, LRRC28, RBFOX2, HHLA1, FZD2, LDB1, TXLNG, TMEM98, SSRP1, MT1E, CASD1

Decreased expression (126):
TMEM61 DOC2B TTC36 FILIP1 CD36 AKAP5 ZEB1 CD96 OR2A7 SPATA16 FAM3B C1orf167 PROC MIA ICAM5 SBK2 TMEM179 PIF1 LIPH GLRA3 SULT1A2 MUSTN1 CASP4 NCF1 ELF4
UPK3A GPR75 EDN1 LOC122539214 IFT70B PLET1 GOLGA6B SEL1L2 SPMIP4 RBM24 CYP27B1 SIL1 IGSF10 PPP1R36 MAP2K5-DT CYB5R3 CACNB1 GTF2I P2RX5 DCHS1 SOBP RANBP9 RNF38 ADGRA2 TM6SF1
BST1 ARSI RAB24 PPP1R9B WNT9A SLC1A2 RPS27 IDI1 JADE3 TERF2 PSMG2 NUDT4 OR52A1 MAPK15 DPM1 CBR4 OXSR1 NBPF3 C1S BMPR1B TMED9 KTI12 DHRS4 ABCC6 NR3C1
SCAMP2 ZNF497 BTBD18 CHAF1B CCDC184 CRIP1 GPATCH2L DDT WDR6 KIAA1586 PPP1R12A AFAP1L2 FGFBP3 PRPSAP2 NLN EDC3 RP9 FGF22 TBL2 ALG2 SCN4B NDUFB4 DYNLT3 MAPK9 CENPF
DIXDC1 GIT2 NEURL1B IL13RA1 BTAF1 GABRB3 DPEP3 DPYSL2 SETD9 RPS6 SLC71A1 NIPAL3 UFD1 DEF8 DBP TAX1BP1 SMAD3 FBXO45 ZNF772 TMEM41B CLINT1 RFT1 RAN NUDT8 RFNG
TRMT9B
